Organism: Mus musculus
Source: Enrichr library RNAseq Automatic GEO Signatures Mouse
Set type: genes differentially expressed between conditions of a GEO RNA-seq study

Up-regulated or higher (250):
Abhd6, Shisa6, Adm2, Ier2, Rmdn3, Plk5, Cox6a2, Slc5a1, Gad1, Ywhah, Pasd1, Ifrd1, Itpka, Homer3, Pcdh20, Zfp874a, Tspan11, Creg1, Mprip, Itih3, Gprc5c, Fbxl22, Akr1e1, Pptc7, Pex13,
Arhgef33, Arap1, Clstn2, Gnai1, Idi1, Fktn, Ebf2, Ttll5, Sh2d4b, Ubash3b, Fbln7, Ccdc69, D930020B18Rik, Aass, Mtss1, Nsg1, Lrp8, Tmem64, Nell1, Zfpm1, Col5a1, Ube2w, Tom1l1, Nat8, Zfp385c,
Cep76, Golt1b, Kcnv2, Tlcd1, Tes3-ps, Gskip, Syndig1, Rnf8, Rtel1, Plekhf1, Cdh22, Mgarp, Zdhhc14, Msmp, Prl2c2, B3glct, Fastkd5, Dusp5, Egr4, Dmc1, Slc20a1, Far2, Rora, Fam220a, Gabbr2,
Tdo2, Dcaf10, Snip1, Ca8, Senp2, Mlph, Kif3c, Muc3a, Egfl8, Gria3, Trpc3, RP23-62O7.9, Bcar1, Col18a1, Cck, Rhobtb2, Kctd1, Zmym1, Kctd12, Ppp4r4, Spag5, Trim9, Rab43, Th, Clmn,
Ankrd33b, Npr1, Cpne9, Spcs3, Prmt8, Wnt3, Strn3, Espn, Chst8, Arl5a, Ptprm, Kitl, Gm9892, E2f6, Rspo3, Fem1c, Eomes, Pcdha8, Pkp3, Grid2ip, Ppm1k, Gpr63, Insyn1, Plpp6, Eps8l2,
Cacna1g, Rassf7, Fgd3, Asb11, Spry3, Arhgap20, Cyp2d22, Ca7, Gm12286, Srl, Washc2, Agfg2, Nab2, Srsf7, Cttnbp2, Tmem200b, Lhx5, Cyth3, Spire1, Calb1, 1700001O22Rik, Fam53b, Nat8f5, Kcnh3, Fmnl1,
Rasl11a, Anks1b, Cerk, Rbm24, Fam117a, Gfod1, Afg2a, Tbx6, Cep126, Gabbr1, Gng13, Sbk1, Sytl1, Kcnh4, Msln, Pcp2, Fam107b, Rgs8, Corin, Cap2, Cntnap5b, Cox6b2, 4932414N04Rik, Foxp4, Nr4a2,
Atp2a3, Polr1b, Kcnab1, Atp2a2, Trib1, Rpl10-ps3, Garnl3, Slc1a6, Hpcal1, Elmo1, Grik1, Igfbp6, Rdh11, Epor, Ppp6c, Lhx1, Siah2, Nfil3, Fgf7, Shank2, Myo10, Atl2, Pcp4, Dusp6, Lgr6,
Akain1, Zfp68, Ipo5, Dgkz, Itpr1, Cth, Psd2, Prl2c3, Doc2b, Ppp1r16b, Cabp7, Dner, Nptxr, Slc9a3, Icmt, Dagla, Mdfi, Kcnip1, Plekhd1, Tlnrd1, Nlk, Wsb2, Large1, Trabd2b, Plcb3,
Plxdc1, Bdnf, Ppard, Btbd1, Cyp11a1, Stac, Baiap2, Cacnb2, Cep72, Tspan14, Hdc, Pogk, Ccdc190, Opn3, Aldoc, Pde9a, Pde5a, Inpp5a, Cdk2ap1rt, Arhgap5, Ak4, Gprc5b, Nr4a1, Cmya5, Tuba8

Down-regulated or lower (250):
9430097D07Rik, AC152063.15, Acad10, Acsf3, Actr5, Acy3, Adamts16, Adap2, Adck2, Afap1, Aga, AI467606, Aldh16a1, Aldh3a1, Alg6, Angel1, Ankrd13a, Apcdd1, Apobec1, Apobec3, Apobr, Apoo-ps, Arhgap15, Arhgap25, Arhgef1,
Arpc1b, Asf1b, Atp13a5, Atp9b, BC030867, BC106179, Bin2, Brf1, C1qtnf2, C2cd4d, C3ar1, CAAA01147332.1, Capn1, Cars2, Casp3, Castor1, Catsper2, Cbx4, Cc2d1a, Ccdc24, Ccnd1, Ccr5, Cd180, Cd37, Cd68,
Cd82, Cdon, Cebpa, Cela1, Cep97, Chadl, Chd1l, Cilk1, Col9a2, Cpne1, Cpt2, Cpxm1, Creb5, Crtap, Csf2ra, Csf2rb2, Ctsh, Ctsz, Cutal, Cxcl16, Cyth4, Dclre1a, Ddr1, Dennd1c, Dnase1l1,
Ebag9, Eif2ak3, Eln, Enpp6, Entrep1, Etfbkmt, Exoc3l4, Faah, Fadd, Fam234a, Fbxo5, Fbxw4, Fcer1g, Fcrl2, Fech, Fermt3, Fgf5, Fkbp15, Foxm1, Fubp3, Galr1, Garin5a, Gas2l2, Gbe1, Gca,
Galt, Gkap1, Glb1l, Gm10643, Gm10762, Gm12346, Gm12969, Gm16470, Gm20479, GM20678, Gm26566, Gm4366, Gm7902, Gm8121, Gna15, Gpsm2, Grn, Gsg1l, Gtf2e1, Hmg20a, Hnf1b, Hook2, Hpgds, Hrk, Hspb6,
I830077J02Rik, Ifi30, Ifitm7, Igf1, Igsf10, Igsf6, Il3ra, Iqcg, Irak4, Irf5, Isoc2b, Jun, Jund, Klf11, Klhdc9, Klhl6, Krcc1, Ldaf1, Lenep, Lgals3, Lhfpl2, Lnx1, Lpl, Lrrc42, Lrrcc1,
Lyl1, Mas1, Mccc2, Meig1, Mitf, Mmp19, Mta1, Mxd3, Myh15, Myo19, Myo1c, Myo1f, Nek6, Neurl3, Ngfr, Nkx2-2, Nphp3, Nprl3, Nrbp2, Nt5dc2, Osmr, P3h2, Pcdhb22, Pias3, Pid1,
Pik3ap1, Pik3cd, Pik3r5, Pkn1, Pla1a, Polm, Polr2a, Postn, Ppp1r18, Prr3, Prr35, Psmb9, Tep1, Ptpdc1, Qsox2, Rasal3, Rasd1, Rbak, Rcor3, Rph3al, Rwdd3, S1pr4, Samsn1, Sema3a, Sfrp4,
Sh2d3c, Shisa4, Siae, Sirt5, Slamf6, Slc11a1, Slc12a9, Slc16a3, Slc25a30, Slc26a11, Slc30a1, Slc38a3, Slc43a3, Slc4a1, Slc75a1, Slc9a8, Smim20, Smim5, Snx20, Sp7, Stam2, Strada, Syde1, Syngr2, Tacc3,
Tada2a, Taf1b, Tcea3, Tceanc, Tha1, Thtpa, Tm7sf3, Tmc6, Tmem106a, Tmem169, Tmtc2, Tnfaip8l2, Tnfrsf23, Trim14, Vangl2, Vps37d, Vwa7, Wdr62, Xaf1, Xrcc3, Zc3h6, Zfp28, Zfp512b, Zfp691, Znrf2

Gene list: Age-Associated Changes Transcriptome Sca7 GSE139090 1
Study: GSE139090
